Disulfiram-100 mg/kg in Water-Rat-Liver-0.25d
Rattus norvegicus, Enrichr library DrugMatrix

Set type: genes differentially expressed in rat or human cells and tissues after a compound
Resource: https://ntp.niehs.nih.gov/drugmatrix/

Up-regulated or higher (326):
Abcb11, Abcc2, Abcc6, Abhd14b, Abhd8, Acad8, Acadm, Acads, Acadvl, Acox2, Acsl1, Acsl4, Actl6a, Adamts1, Adora3, Adra1b, Adra2b, Ahcy, Akr1c14, Amacr, Ammecr1l, Apcs, Apoa5, Apoc1, Apoe,
Arap1, Aspg, Asxl1, Tat, Atf3, Atp1b1, Atp5mc3, Atp5pb, Atp6v1h, Azgp1, Baat, Babam2, Banf1, Bckdhb, Bsg, Btbd1, Btg2, C13h1orf115, C18h18orf32, C1qc, C4bpa, C5l1, Canx, Capn15, Cbs,
Ccl6, Cd302, Cdh17, Cdo1, Ceacam1, Cept1, Cert1, Chkb, Chst10, Clec4f, Clk4, Cmbl, Cmpk1, Cnot10, Cnppd1, Col18a1, Copa, Copb2, Cops4, Cops9, Cox7a2l, Cp, Cpn1, Cpt1a, Csad,
Csrp1, Ctdsp1, Ctsf, Ctsl, Cycs, Cyp2a2, Cyp3a18, Dapk1, Dcxr, Ddx1, Dhtkd1, Dmac1, Dmgdh, Dnase1l3, Uox, Dnpep, Dohh, Dpyd, Dram2, Dusp2, Eif4a1, Eif5, Emc2, Enpp1, Ephx2,
Etf1, F5, Faap24, Fabp7, Fbxw5, Fcf1, Fcna, Fgb, Fgf9, Fmo3, Fos, Ftcd, Fth1, G0s2, G6pc1, Gadd45a, Gars1, Gcgr, Gckr, Gdf15, Glod5, Gpat4, Grpel1, Gsta2, Gstm1,
Gstt3, H1f0, Hacl1, Hadh, Hadhb, Hikeshi, Hmga2, Hmox1, Hp, Hrg, Hsd17b6, HSD3B, Hspa8, Hspb8, Hspe1, Htra1, Ibsp, Ier2, Inhbe, Insig2, Isca1, Isca2, Jun, Kansl1l, Kat2b,
Kcna2, Kdelr1, Kgd4, Khk, Klkb1, Kmt2b, Kti12, Kynu, Lage3, Lamp1, Ldha, Ldhal1, LOC679725, Lurap1l, Mag, Maob, Map2k5, Marchf6, Mat1a, Mat2b, Mbd3, Med1, Mfsd2a, Mgat1, Mgat2,
Mgat3, Micos10, Mmp2, Mpc1, Mrpl9, Mrps23, Mrps24, Mrps25, Mrps33, Mrps5, Mst1, Myo1b, Nae1, Naxd, Ndufa5, Ndufs7, Nedd8, Nipsnap1, Nlgn2, Nob1, Npm1, Nptxr, Nr1i2, Nrbp2, Nudt4,
Orm1, Pabir1, Papss1, Pbld1, Pccb, Pck1, Pcmtd2, Pdia4, Pecr, Pef1, Pfdn1, Pfkfb1, Pgk1, Pgrmc1, Phb2, Pigu, Pitpnb, Pld2, Plk2, Plrg1, Pnpla2, Pnrc1, Pold4, Polg2, Popdc2,
Ppa1, Ppp1cb, Ppp1cc, Ppp1r3c, Ppp4r3a, Prdx4, Prkar2a, Psma1, Psma5, Psma6, Psmb10, Psmb3, Psmb7, Psmc2, Psmd3, Pttg1ip, Pxmp4, Rab11a, Rab17, Rbp1, Rcl1, Retreg1, Retsat, Rexo2, RGD1563521,
Rmnd5a, Rnf8, Rpl10a, Rpl12, Rpl23, Rps15, Rrp7a, S100a9, Sar1b, Sars1, Scn4a, Sdf2l1, Sdhb, Sds, Sec22b, Sec23b, Selenbp1, Selenof, Selenop, Selenow, Sephs2, Serp1, Serpina11, Serpina3c, Serpina3m,
Serpina3n, Serpind1, Serpini2, Sert1, Sf3b2, Shmt2, Slc16a1, Slc22a7, Slc25a25, Slc26a8, Slc27a2, Slc31a2, Slc37a4, Slc38a2, Smad5, Smim14, Snx3, Srm, Srsf5, Stat3, Sult1e1, Sumo3, Tacr1, Taldo1, Tars1,
Tbca, Tbce, Tfam, Timm13, Tmed4, Tmem14c, Tmem223, Tmem256, Tmt1a, Tomm22, Tp53i13, Tprg1l, Tsku, Tspan12, Ttc1, Tubb4b, Tyrobp, Ube2b, Ube2g2, Ugt2b15, Uso1, Vdac2, Vps25, Vps51, Zdhhc16,
Zfp260

Down-regulated or lower (274):
Aadat, Acadl, Acat1, Acly, Acp2, Acp3, Acss2, Acta2, Adh1c, Adh4, Adhfe1, Adss2, Agt, Aif1, Akr1d1, Akr7a3, Alad, Alb, Aldh3a2, Aldh6a1, Amfr, Anapc11, Anapc5, Ang, Ankrd13c,
Ankrd46, Aox1, Apoa1, Apoa2, Arhgef19, As3mt, Atp5f1a, Atp5f1c, Atp5mc1, Atp5mf, Atp5po, Atp6v1f, Avpr1a, Bach1, Bkgd, Bri3, Btf3, C1s, C2, C3, C4bpb, C9, Ca3, Calm2, Carhsp1,
Cavin3, Ccs, Cd74, Cdh1, Cfi, Cfl1, Chdh, Chpt1, Cideb, Clta, Cnn3, Commd5, Comt, Cox7b, Cpb2, Cr1l, Creg1, Cuta, Cxcl12, Cyp1a2, Cyp2c22, Cyp2c6, Cyp2e1, Cyp51, Cyp7a1,
Ddc, Dgat2, Dpys, Dynll1, Eci3, Eef1b2, Eef1g, Ehhadh, Eif2s2, Eif3h, Enpep, Enpp3, Ephx1, Erlin1, Esd, Etfb, F10, Fabp1, Fads1, Fads2, Fah, Fam162a, Fasn, Fbxo9, Fcgrt,
Fdft1, Fetub, Fmo1, Fuca1, Furin, Gabarap, Gamt, Gbe1, Gc, Gch1, Gchfr, Gclc, Gclm, Glul, Gnpnat1, Grhpr, Gspt1, Gsta3, Gucy1b2, Gys2, Hmgcs1, Hmgn1, Hnrnpk, Hnrnpm, Hprt1,
Hsbp1, Hsd17b2, Hypk, Icam1, Idi1, Itih3, Itih4, Itpa, Ivd, Kank1, Kdelr2, Kmo, Lamtor2, Lgals8, Lipc, LOC100125365, LOC685548, Lrpprc, Luc7l2, Lypla1, Macrod1, Man1a1, Manf, Mdh2, Mgat4b,
Mgmt, Mgst1, Mmp14, Mrfap1, Mrpl27, Mrpl32, Mrpl41, Mrps16, Mrps28, Mrps35, Msmo1, Mvd, Mvk, Ndufa3, Ndufaf8, Ndufb11, Ndufb7, Ndufb8, Ndufs2, Nfib, Nit2, Nme2, Nnt, Nr0b2, Nrep,
Nsdhl, Optn, Osgin1, Otc, Pacc1, Park7, Pdia3, Pdlim1, Pgap6, Pgcka1, Pigr, Pklr, Pc, Pon1, Pon2, Ppp1ca, Prdx1, Prelid1, Prkd3, Prph, Psma2, Psmb4, Psmb9, Psmc1, Ptgr1,
Pts, Pxmp2, Rab38, Rad23b, Ran, Rarres2, Rbbp7, Rcbtb2, Reep6, Rfc1, RGD1309362, RGD1565157, Rida, Rnase4, Rnf128, Rpl10, Rpl29, Rpl32, Rpl35a, Rpl39, Rpl6, Rps10, Rps11, Rps17, Rps3a,
Rps8, Rpsa, Rrbp1, Scp2, Sdc2, Secisbp2l, Selenoh, Slc19a2, Slc25a10, Slc25a30, Smpd1, Snw1, Sod1, Son, Sparc, Spp2, Srd5a1, St3gal6, Stac3, Stard10, Stmn1, Stt3b, Sub1, Sult1a1, Sult2a1,
Tgoln2, Timm8a1, Tmbim6, Tmed9, Tmem135, Tmem150a, Tmem176a, Tmem218, Tmem50a, Tnfsf12, Tpt1, Tsc22d1, Tspan31, Tst, Ttn, Txn1, Ubl3, Ufsp2, Ugp2, Upb1, Uqcrh, Urah, Vdac3, Vegfa
